prostate cancer DOID-10283 human GSE30174 sample 866
Homo sapiens, Enrichr library Disease Perturbations from GEO

Study: GSE30174
Set type: genes differentially expressed in disease samples or models against controls
Resource: http://www.ncbi.nlm.nih.gov/geo/

Up-regulated or higher (430):
ACTR2, ACTR3, ADA2, ADAM10, ADD3, ADIPOR1, ADM, AHSP, AIDA, ALAS2, ANKRD36B, ANP32B, ANXA1, ANXA2, AP1S2, APBB1IP, ARL6IP1, ARL6IP5, ARL8B, ARPC1B, ARPC2, ARPC5, ATF4, ATP5F1A, ATP5F1E,
ATP5MG, ATP5PB, ATP6AP2, ATP6V0E1, ATP6V1G1, BAZ1A, BCL6, BIRC2, BNIP3L, BPGM, BTF3, BTG1, BTN3A2, C2CD5, C3AR1, C6orf62, C9orf78, CALM2, CAPZA1, CASP1, CAT, CCDC28A, CCNG1, CD164, CD46,
CD48, CD52, CD55, CD93, CDC42SE2, CDKN1B, CHI3L1, CHST15, CHURC1, CIAO2A, CMTM6, CORO1C, CPVL, CREG1, CRIP1, CRLF3, CSF3R, CSTB, CTSS, CX3CR1, CYAT1, CYBB, DCAF12, DDX17, DDX21,
DDX5, DEFA3, DEK, DENND5A, DHX15, DOCK11, DPYSL2, DUSP6, DUT, DYNC1I2, DYNLL1, EEF1A1, EEF1A1P9, EEF1B2, EIF1, EIF3E, EIF3H, EIF4A2, ELF1, EMB, ERH, ERP29, EVI2A, EVI2B, FAM107B,
FAM8A1, FBXL3, FBXL5, FCGR1BP, FCGR3A, FCN1, FECH, FFAR2, FGL2, FOLR3, FOXN2, FOXO3, FRAT2, FYB1, GABARAP, GABARAPL2, GAPT, GBP1, GCH1, GDI2, GIMAP2, GIMAP4, GIMAP7, GLRX5, GNA13,
GOLGA8H, GPX1, H2AC18, H2BC12, H3-3B, HBD, HBG2, HCAR3, HCG27, HERPUD1, HEXB, HLA-DRA, HLA-G, HLA-J, HMGB1, HMGN1, HMGN2, HNRNPA1L2, HNRNPC, HNRNPH1, HNRNPK, HPCAL1, HSD17B11, HSP90AA1, HSPA1A,
HSPA1B, HSPA6, HSPA8, HUWE1, ICAM2, IER5, IFI30, IFIT1, IFIT3, IFITM3, IFNGR1, IGK, IGSF6, IL7R, IQGAP1, ISCU, ITK, JCHAIN, JTB, KANSL1-AS1, KCTD12, KLF6, KPNB1, LAMTOR4, LAP3,
LAPTM4A, LBR, LDHB, LEPROTL1, LGALS1, LGALS3, LILRA5, LMBRD1, LOC100131564, LOC100510495, LRRK2, LTA4H, LTB, LYSMD2, LYZ, MAFB, MAL, MALAT1, MAP1LC3B, MAP3K1, MARCHF8, MAT2B, MATR3, MBNL1, MCL1,
MCUB, MFSD1, MIMS2, MIR1244-3, MKRN1, MMADHC, MORF4L1, MPEG1, MPP1, MRFAP1, MS4A1, MS4A7, MT-CO1, MT-CO2, MT-ND2, MTPN, MXI1, MYADM, MYL12B, NAAA, NACA, NAP1L1, NBPF10, NBPF11, NBPF14,
NBPF15, NCOA4, NDUFA1, NDUFAB1, NDUFB5, NEK7, NELL2, NFKBIA, NFKBIZ, NMI, NOD2, NOP53, NOP58, NORAD, NPC2, NPTN, NQO2, NSA2, OSBPL8, PAG1, PAIP2, PCBP1, PF4, PF4V1, PFDN5,
PGAM1, PHB2, PIK3AP1, PIP4K2A, PJA2, PLAAT4, PLAC8, PLP2, POLR2J, POLR2J2, PPBP, PPP1CC, PPP1R12A, PPP3CA, PPP3R1, PRDX1, PRRG4, PSAP, PSMB8, PSMB9, PSMC6, PSME2, PTGES3, PTMA, PTP4A2,
PTPRC, QPCT, RAB10, RAB2B, RAB5IF, RAB6C, RAP1B, RASGRP1, RESF1, RGS18, RIOK3, RNASET2, RNF11, RNF13, RPIA, RPL11, RPL13, RPL13A, RPL13AP6, RPL14, RPL15, RPL17, RPL18AP3, RPL19, RPL21,
RPL22, RPL23, RPL23A, RPL24, RPL27, RPL27A, RPL29, RPL3, RPL35, RPL36, RPL36A, RPL39, RPL4, RPL5, RPL7, RPL7A, RPL7L1, RPL8, RPL9, RPLP0, RPLP0P6, RPLP1, RPS12, RPS14P3, RPS15A,
RPS16, RPS17, RPS18, RPS19, RPS20, RPS21, RPS23, RPS24, RPS25, RPS27, RPS27A, RPS29, RPS3, RPS3A, RPS4Y1, RPS5, RPS6, RPS7, RPS8, RPS9, RPSA, RSRP1, RTN4, RTRAF, S100A10,
SAMHD1, SARAF, SAT1, SEC11A, SELENOF, SELENOK, SELL, SERINC1, SET, SETP4, SF3B1, SH3BGRL, SIAH2, SIGLEC10, SKP1, SLC25A37, SLC31A2, SLC38A2, SLC4A1, SMCO4, SNCA, SNHG6, SNRPD3, SNX3, SOD1,
SPCS1, SPCS2P4, SRGN, SRP9, STAG2, SUMO2, SYNE3, TAF7, TAGAP, TBCA, TDP2, TENT5C, TERF2IP, TM9SF2, TMBIM4, TMEM123, TMEM154, TMEM167A, TMEM167B, TMEM230, TMEM50A, TMEM71, TMSB10, TNFAIP8, TNFSF10,
TNFSF13B, TOMM20, TOP2B, TPT1, TRAC, TRAPPC8, TRAV20, TRBC1, TRBC2, TRIM22, TRIM58, TRMT112, TSPO, TUBA1A, TXNIP, UBA3, UBN1, UBQLN2, UQCRFS1, UQCRH, VAMP7, VAMP8, VIM, WDR82, WSB1,
YWHAB, YWHAZ, ZBTB18, ZFAND5, ZNF217

Down-regulated or lower (170):
ASCC2, MX1, LYL1, FGR, PI3, VASP, FCGR2A, RPL38, P2RY13, HLA-DRB5, EEF2, LITAF, HLA-DPA1, STRADB, S100A8, CYTOR, CCND3, GMPR, MT-ATP6, HBA1, SMAP2, VNN2, TREM1, DEDD2, ICAM3,
TMBIM6, LASP1, GLUL, RAB1B, CAP1, ZFP36, TGFBI, SHISA5, HLA-C, CD14, YBX1, GNLY, HLA-DRB1, CD99, S100P, NFE2, PSMB3, GYPC, EIF3CL, GNB2, HBB, RPS2, RPL41, FTH1P5, CD2,
UBXN6, PROK2, B2M, NCF4, PHC2, NCF1, NUAK2, TNFRSF1A, RTN3, AQP9, BLVRB, NIBAN1, ALDOA, ITGB2, ODC1, PDZK1IP1, WAS, FTL, RPL30, RPL37A, GNAI2, TMSB4X, MIR21, C16orf54, PABPC3,
UBA52, LINC00847, MAP2K3, FCGR3B, A2M-AS1, MANSC1, ATP6V0C, STAT6, SASH3, PSME1, VPS28, TALDO1, EEF1D, MXD1, ACTG1, CXCR1, MGAM, MSRB1, PPT1, H3P6, MSN, ACTN1, OAZ1, RHOG, S100A6,
MNDA, FTH1, IL1R2, S100A9, SDCBP, DCAF6, HBQ1, S100A4, FPR1, RFLNB, MAN2B1, NPRL3, CDIPT, IFITM2, XPO6, CEBPB, TARP, GUCD1, SYTL1, RNF149, HLA-DRB4, SLC25A6, RASSF2, ALOX5, AMPD2,
RAC2, PSMC1, GCA, HLA-A, RPS26, IER2, IFITM1, NKG7, PPP1R18, LRRC37A2, RACK1, BASP1, MARCHF2, NCF2, CD8A, MBOAT7, EEF1G, R3HDM4, CCL5, CHCHD2, ALOX5AP, LCP1, NICOL1, DYSF, HCLS1,
CFL1, UBB, ISG20, SEC14L1, SLC25A39, NINJ1, GZMK, CSNK2B, MYL12A, SPSB3, PRF1, CNN2, CXCR2, CS, RPS13, MT-ND4, NCF1C, HBM, STX17-AS1, MKNK2
